Organism: Homo sapiens
Source: Harmonizome dataset LINCS L1000 CMAP Signatures of Differentially Expressed Genes for Small Molecules
Set type: small molecule perturbation
Association: gene-small molecule associations by differential expression of gene following small molecule perturbation
Measurement: gene expression by L1000 assay

Increased expression (50):
1060P11.3, ACKR3, AK4, APOD, ARPC2, BNIP3, BNIP3L, CA2, CCND2, CCNE2, CFD, CLIC4, COXFA4L2, CRABP2, DDIT4, EGLN3, FCGR2B, GATM, H2BC8, HERPUD1, HILPDA, HSPA13, IGFBP2, IGHD, IGHM,
IGKC, IGKV4-1, IGL, IGLJ3, IGLV3-19, KDM3A, MAN1A1, MAP7, NDRG1, P4HA1, PDK1, PGK1, PGM1, PMAIP1, RAB25, RALGDS, SEL1L3, SLC2A3, SPAG4, STC1, STC2, TMEM45A, TPPP3, TXNIP, VEGFA

Decreased expression (30):
ANXA3, AURKA, CNN3, COL3A1, CRYAB, CSRP2, CST1, CX3CR1, FZD7, HOXA10, HOXA5, HSPA1A, IKZF1, LBH, LEF1, LMNB2, LYPD1, MVP, NAV2, NDUFS8, NTS, PLAC8, PLK1, POLR2I, QKI,
TBC1D4, TIMM13, TLE1, TMPRSS11E, TUBB2B

Gene set: BRD-K72615639_-666_HA1E_6.0_h_10.0_um
